# CPC010 A549 6H-BRD-K17025677-10.0

Organism: Homo sapiens
Source: Enrichr library LINCS L1000 Chem Pert
Set type: genes differentially expressed after treatment with a drug or compound
Resource: https://clue.io/

Up-regulated or higher (55):
- ACAA2 (acetyl-CoA acyltransferase 2)
- ART3 (ADP-ribosyltransferase 3 (inactive))
- ASCC3 (activating signal cointegrator 1 complex subunit 3)
- ATP2A3 (ATPase sarcoplasmic/endoplasmic reticulum Ca2+ transporting 3)
- ATP2C1 (ATPase secretory pathway Ca2+ transporting 1)
- ATXN10 (ataxin 10)
- BTF3P11 (basic transcription factor 3 pseudogene 11)
- C2CD5 (C2 calcium dependent domain containing 5)
- CALY (calcyon neuron specific vesicular protein)
- CAPRIN1 (cell cycle associated protein 1)
- CDK5R1 (cyclin dependent kinase 5 regulatory subunit 1)
- CENPM (centromere protein M)
- CNOT1 (CCR4-NOT transcription complex subunit 1)
- CYP51A1 (cytochrome P450 family 51 subfamily A member 1)
- DARS1 (aspartyl-tRNA synthetase 1)
- DDX10 (DEAD-box helicase 10)
- DECR1 (2,4-dienoyl-CoA reductase 1)
- DKK3 (dickkopf Wnt signaling pathway inhibitor 3)
- DNAH3 (dynein axonemal heavy chain 3)
- EIF1AY (eukaryotic translation initiation factor 1A Y-linked)
- ELAC2 (elaC ribonuclease Z 2)
- ERG (ETS transcription factor ERG)
- FBXO9 (F-box protein 9)
- GH1 (growth hormone 1)
- GMPPA (GDP-mannose pyrophosphorylase A)
- GPD2 (glycerol-3-phosphate dehydrogenase 2)
- HLA-DMA (major histocompatibility complex, class II, DM alpha)
- HLA-DRA (major histocompatibility complex, class II, DR alpha)
- ICAM1 (intercellular adhesion molecule 1)
- KCNK1 (potassium two pore domain channel subfamily K member 1)
- KIAA0753 (KIAA0753)
- LSM14A (LSM14A mRNA processing body assembly factor)
- MAGI1 (membrane associated guanylate kinase, WW and PDZ domain containing 1)
- MAP2K2 (mitogen-activated protein kinase kinase 2)
- MAP2K3 (mitogen-activated protein kinase kinase 3)
- MTMR7 (myotubularin related protein 7)
- NCK2 (NCK adaptor protein 2)
- NCR3 (natural cytotoxicity triggering receptor 3)
- NR2F6 (nuclear receptor subfamily 2 group F member 6)
- NT5C (5', 3'-nucleotidase, cytosolic)
- NT5DC2 (5'-nucleotidase domain containing 2)
- PCLAF (PCNA clamp associated factor)
- PNLIPRP2 (pancreatic lipase related protein 2 (gene/pseudogene))
- PPWD1 (peptidylprolyl isomerase domain and WD repeat containing 1)
- PRKX (protein kinase cAMP-dependent X-linked catalytic subunit)
- PRY (PTPN13 like Y-linked)
- PTPRK (protein tyrosine phosphatase receptor type K)
- SESN1 (sestrin 1)
- SPAG1 (sperm associated antigen 1)
- SRC (SRC proto-oncogene, non-receptor tyrosine kinase)
- ST3GAL6 (ST3 beta-galactoside alpha-2,3-sialyltransferase 6)
- STK4 (serine/threonine kinase 4)
- TJP1 (tight junction protein 1)
- VEGFA (vascular endothelial growth factor A)
- ZNF10 (zinc finger protein 10)

Down-regulated or lower (68):
- PKLR (pyruvate kinase L/R)
- NSUN5P1 (NSUN5 pseudogene 1)
- IL13RA1 (interleukin 13 receptor subunit alpha 1)
- BAHD1 (bromo adjacent homology domain containing 1)
- CDC42EP1 (CDC42 effector protein 1)
- AQP1 (aquaporin 1 (Colton blood group))
- MELK (maternal embryonic leucine zipper kinase)
- KCNJ12 (potassium inwardly rectifying channel subfamily J member 12)
- NMT1 (N-myristoyltransferase 1)
- ME2 (malic enzyme 2)
- NR3C1 (nuclear receptor subfamily 3 group C member 1)
- ASGR2 (asialoglycoprotein receptor 2)
- GMDS (GDP-mannose 4,6-dehydratase)
- GPRASP3 (G protein-coupled receptor associated sorting protein family member 3)
- TMEM230 (transmembrane protein 230)
- ALDH1A2 (aldehyde dehydrogenase 1 family member A2)
- ABCB6 (ATP binding cassette subfamily B member 6 (LAN blood group))
- CLN5 (CLN5 lysosomal BMP synthase)
- GAL (galanin and GMAP prepropeptide)
- PEA15 (proliferation and apoptosis adaptor protein 15)
- CUL9 (cullin 9)
- KALRN (kalirin RhoGEF kinase)
- ARMC9 (armadillo repeat containing 9)
- COPS7B (COP9 signalosome subunit 7B)
- ITIH4 (inter-alpha-trypsin inhibitor heavy chain 4)
- STAT5B (signal transducer and activator of transcription 5B)
- CMAS (cytidine monophosphate N-acetylneuraminic acid synthetase)
- OLFML2B (olfactomedin like 2B)
- ATP2A3 (ATPase sarcoplasmic/endoplasmic reticulum Ca2+ transporting 3)
- AKR1C1 (aldo-keto reductase family 1 member C1)
- CYB5B (cytochrome b5 type B)
- ADCY9 (adenylate cyclase 9)
- ENPP1 (ectonucleotide pyrophosphatase/phosphodiesterase 1)
- CACNB1 (calcium voltage-gated channel auxiliary subunit beta 1)
- BLOC1S1 (biogenesis of lysosomal organelles complex 1 subunit 1)
- TADA3 (transcriptional adaptor 3)
- HDGFL3 (HDGF like 3)
- FGF18 (fibroblast growth factor 18)
- PTPRF (protein tyrosine phosphatase receptor type F)
- IL16 (interleukin 16)
- CD55 (CD55 molecule (Cromer blood group))
- DPF2 (double PHD fingers 2)
- KIFC3 (kinesin family member C3)
- CACNA1I (calcium voltage-gated channel subunit alpha1 I)
- GTF2E2 (general transcription factor IIE subunit 2)
- APMAP (adipocyte plasma membrane associated protein)
- AKAP13 (A-kinase anchoring protein 13)
- AMPD1 (adenosine monophosphate deaminase 1)
- HESX1 (HESX homeobox 1)
- ASB4 (ankyrin repeat and SOCS box containing 4)
- AMPD2 (adenosine monophosphate deaminase 2)
- GRPR (gastrin releasing peptide receptor)
- ADRA1A (adrenoceptor alpha 1A)
- PDGFA (platelet derived growth factor subunit A)
- DNAI2 (dynein axonemal intermediate chain 2)
- NUDT21 (nudix hydrolase 21)
- CDC14B (cell division cycle 14B)
- API5 (apoptosis inhibitor 5)
- HMBS (hydroxymethylbilane synthase)
- BTF3 (basic transcription factor 3)
- ACSF2 (acyl-CoA synthetase family member 2)
- XBP1 (X-box binding protein 1)
- RESF1 (retroelement silencing factor 1)
- MCTP1 (multiple C2 and transmembrane domain containing 1)
- BMP8B (bone morphogenetic protein 8b)
- HLA-DRA (major histocompatibility complex, class II, DR alpha)
- HSPH1 (heat shock protein family H (Hsp110) member 1)
- RITA1 (RBPJ interacting and tubulin associated 1)
